# CPC004 HA1E 24H-trimipramine maleate salt-10.0

Organism: Homo sapiens
Source: Enrichr library LINCS L1000 Chem Pert
Set type: genes differentially expressed after treatment with a drug or compound
Resource: https://clue.io/

Up-regulated or higher (79):
ABL1 ACSBG1 ACSF2 ADH5 ALDH1A3 ALOX5AP AOX1 APOE ARHGAP28 ARHGAP33 ARID3B ASGR2 ATN1 BATF BHLHE40 BLCAP BRCA2 BTNL2 CA12 CACNA1D CACTIN CACYBP CASP6 CBFA2T2 CCDC144A
CCDC91 CD40 CDK2 CDK4 CEP72 CGGBP1 CHERP CHKB CHRDL1 CLASP2 CLCN7 CLEC11A CLPX COIL CPSF7 CRB1 CRISP3 CRK DLC1 DLEC1 DLGAP4 DNAJC9 DPT DSG2 DYRK1B
ELP4 ERG28 FRS2 GNB5 GYS1 HBB HFE HUS1 IL13RA1 IL22RA1 KCNA2 KLHL9 LILRB3 MSH6 NAXD NFATC3 NOTCH1 NR4A3 OAZ2 PMAIP1 PPP1R17 PRLH PTK2B RPL39L SLC3A2
SMC1A STK10 TRIM13 TRIM2

Down-regulated or lower (47):
- AFF1 (ALF transcription elongation factor 1)
- ANXA11 (annexin A11)
- AP3D1 (adaptor related protein complex 3 subunit delta 1)
- APOBEC3A (apolipoprotein B mRNA editing enzyme catalytic subunit 3A)
- ARFGAP1 (ARF GTPase activating protein 1)
- ARID5B (AT-rich interaction domain 5B)
- ARIH1 (ariadne RBR E3 ubiquitin protein ligase 1)
- ARIH2 (ariadne RBR E3 ubiquitin protein ligase 2)
- ATF7IP (activating transcription factor 7 interacting protein)
- ATP6V0A1 (ATPase H+ transporting V0 subunit a1)
- BCR (BCR activator of RhoGEF and GTPase)
- CACNA1I (calcium voltage-gated channel subunit alpha1 I)
- CCNC (cyclin C)
- CCND2 (cyclin D2)
- CERS4 (ceramide synthase 4)
- CFLAR (CASP8 and FADD like apoptosis regulator)
- CHD7 (chromodomain helicase DNA binding protein 7)
- CYP1A2 (cytochrome P450 family 1 subfamily A member 2)
- DKK3 (dickkopf Wnt signaling pathway inhibitor 3)
- EIF2S2 (eukaryotic translation initiation factor 2 subunit beta)
- EIF3M (eukaryotic translation initiation factor 3 subunit M)
- FGFR4 (fibroblast growth factor receptor 4)
- GNAI3 (G protein subunit alpha i3)
- GRN (granulin precursor)
- HAVCR1 (hepatitis A virus cellular receptor 1)
- HDC (histidine decarboxylase)
- HEMK1 (HemK methyltransferase 1, mitochondrial release factors N(5)-glutamine)
- HUS1 (HUS1 checkpoint clamp component)
- IQCH (IQ motif containing H)
- KCTD5 (potassium channel tetramerization domain containing 5)
- KLHL22 (kelch like family member 22)
- KLHL23 (kelch like family member 23)
- LOC220594
- MAP2K2 (mitogen-activated protein kinase kinase 2)
- MYCBP2 (MYC binding protein 2)
- NCR3 (natural cytotoxicity triggering receptor 3)
- NIPSNAP1 (nipsnap homolog 1)
- NOLC1 (nucleolar and coiled-body phosphoprotein 1)
- NPAS2 (neuronal PAS domain protein 2)
- PPID (peptidylprolyl isomerase D)
- RAB11B (RAB11B, member RAS oncogene family)
- RAI14 (retinoic acid induced 14)
- REX1BD (required for excision 1-B domain containing)
- STAMBP (STAM binding protein)
- STIMATE (STIM activating enhancer)
- XBP1 (X-box binding protein 1)
- XPNPEP2 (X-prolyl aminopeptidase 2)
